Organism: Homo sapiens
Source: Enrichr library RNAseq Automatic GEO Signatures Human
Set type: genes differentially expressed between conditions of a GEO RNA-seq study

Up-regulated or higher (250):
ABCA1, AC006042.8, ACAD11, ACKR3, ADAM28, AHSA2P, ALDOC, ANKRD36BP2, ANKRD44, ANO6, AOC3, ARHGEF12, ARK2N, ARRDC3, ASNS, ATF3, ATF7IP, ATP6V1G2, B4GALT1, BAZ2B, BCL2A1, BCO2, C12orf76, C3orf52, CALCOCO1,
CARS1, CCDC85C, CCNL1, CD47, CD55, CDC16, CENPUP2, CEP120, CEP126, CEP152, CH17-472G23.4, CHD2, CHI3L2, CLCN6, CLEC2B, CLK1, CREBRF, CTSB, CTTNBP2NL, CYP2E1, CYP39A1, CYTH3, DAPK2, DDIT3, DEPTOR,
DGKD, DIP2A, DNAJB1, DNAJC19P5, DNASE1L3, DNHD1, DPYD, DUSP10, DUSP22, EEIG2, ELK4, ENPP1, ENTPD4, ERMP1, ERN1, ERV3-1, EZH1, FCRL3, FDFT1, FRG1HP, GBP2, GLB1L2, GLG1, GNG7, GOLGA1,
GPATCH2L, GPCPD1, GSDMB, HAPSTR1, HBP1, HCG27, HES1, HLA-F, HMBOX1, HMGCR, HMGCS1, HPSE2, HSD17B7, HSPA1B, IDI1, IFRD1, IGHA2, IGHV3-72, IGHV7-81, IGKV2D-28, IGKV2D-29, INHBE, INSIG1, JSRP1, JUN,
KCND1, KCTD7, KIZ, KLF6, KLHL24, KLHL6, KLK1, KLK2, KLRC4, KSR1, LPCAT4, LRRC70, LSS, LUC7L3, LY9, MARCHF5, MARF1, MAT1A, MCTP1, MDM4, MEIS1, METTL22, MFGE8, MRPS31P5, MSL3,
MSMO1, MT1X, MTRNR2L1, MTRNR2L12, MXD1, MYL5, MYLIP, MYO15A, NABP1, NBPF10, NBPF14, NBPF19, NBPF2P, NBPF9, NCOA3, NFATC4, NLRP1, NOTCH2NLA, OGA, OGT, OVGP1, PAN2, PBXIP1, PCGF5, PDCD4,
PDE4D, PELI1, PFKFB2, PHC3, PHLDA1, PIK3IP1, PIM1, PIM2, PLAG1, PLEKHA8, PLEKHM3, PMAIP1, PNISR, PPM1L, PPP1R15A, PPP1R2, PPP4R1L, RASGEF1B, RBM33, RBM5, RBM6, RCOR3, RGS1, RIMKLB, RIMS2,
RIMS3, RNF13, RNF168, RNF19A, ROCK1P1, RP11-1023L17.1, RP11-108O10.8, RP11-124L9.2, RP11-188C12.2, RP11-299H22.3, RP11-30L15.4, RP11-848G14.5, RP5-994D16.11, RRBP1, SAT1, SAXO4, SCAF4, SCART1, SCD, SESN2, SETD5, SGTB, SLC25A27, SLC25A29, SLC2A3,
SLC39A9, SLC5A3, SPAG9, SPON2, SQLE, SRRM1, STARD4, STAT2, STRC, STS, SUMO2P19, TAGAP, TANC1, TAPT1, TBC1D2B, TBX19, TCP11L2, THBS3, THEMIS2, TJP2, TMEM41B, TNFRSF13B, TP63, TRAF5, TRAF6,
TRIM55, TSC22D3, TTBK2, TTC21A, TUBE1, TXLNG, UBE2H, UBXN7, USP3, USP32P2, VAMP1, WSB1, XBP1, YPEL2, YPEL3, YPEL5, ZBTB25, ZC3H6, ZDHHC14, ZDHHC17, ZFC3H1, ZNF280C, ZNF333, ZNF441, ZNF821

Down-regulated or lower (250):
CHD4 ODC1 PRPF4 DHFR SMC1A RGS16 DNAJB12 UBASH3B LDHA XRCC2 SRRT CDK4 PSMD2 HAUS7 PLK1 TRIP13 TWNK HSPE1 LARS2 IPO4 PHF5A MTOR NOP56 NME1 REXO4
POLR1A CHAF1A C1orf216 PRPF8 ISG20L2 DUT WDR46 TUBB CLIC1 DOK3 MRPS17 NCAPH ACTG1 SLC35A4 NCOA6 EMG1 PPIF DPP3 MCM7 PPP1R10 LCMT2 EEF2KMT NAB2 TOE1 FUS
TUBB4B DIAPH1 RRP9 MYBBP1A LDHB TSR1 PHF23 PA2G4 RAN IGKV3-20 CD180 SKI CTPS1 MT-CYB TPM3 POLE3 SURF6 GRPEL1 SFPQ TCOF1 MCM6 CBX5 H2AZ1 NRGN DDX56
PNP RANBP1 RRP1B MKI67 CUL1 OGFOD1 CLECL1 GFUS B3GALT6 MNT ICMT NUCLEOLIN SSRP1 EGR1 TUBA1C RASSF2 E2F8 UHRF1 RPUSD1 MCM2 PGAM1 NT5DC2 CDCA5 E2F2 EIF4A1
NAT10 ATP5MC1 MT-ND3 MT-CO3 TNF USP5 PES1 FABP5 TCF19 CDC25A CAP1 EGR2 EIF4E2 PGK1 POFUT1 ZFP36 MFSD2A EIF4G1 MCM4 SF3B3 POLR3H CDC45 HSPA8 KCNAB3 AEN
MTHFD1 MYD88 TUBA1B NUDC UNG CDC6 MAP2K6 UTP20 GEMIN5 E2F1 ZC3H4 ZWINT TAF6L ADSL RPA3 WDR1 AKT1S1 GTSE1 TIMELESS CLSPN LMNB1 TYMS FOXM1 BRI3BP BIRC5
RRM2 JADE2 PKMYT1 IPO9 KPNA2 ALYREF NIP7 HNRNPAB PSMC5 LRRC59 NSUN2 RFC2 DHX9 CORO1A PRDX1 RRP12 PDCL3 XRCC6 HMGN2 RRP7A UTP14A PHB1 GTF3A GFM1 PSME3
CALM1 FEN1 NOLC1 TOMM40 PRKAR1B EBNA1BP2 ABCF2 PHF19 POLA1 UBL4A RUVBL1 NOL6 CDCA4 MRM2 PTPN6 TFDP1 AMDHD2 MCM5 BIK TPM4 INTS5 POLR1G WDR77 GSR NQO1
ITPA LAP3 PFAS NOP16 BCL2L12 FOXRED2 POLR2H MT-ATP6 PFKFB3 CHPF2 HNRNPM DARS2 PRKDC VCP CSRP1 SLC43A3 PTMA ZDHHC5 SKA3 EHD4 EIF4EBP2 LSG1 ABCF1 PCBP1 MT-ND2
MEPCE UTP4 ARPC4 MOB3A GMPPB PCNA RP3-461F17.3 CHTF8 CCNB1 POP4 RPL7L1 NCOA5 PSMD1 MRPL24 LCP1 MCM3 DPH2 PSMC3 DDX23 RPUSD2 HNRNPF ACTB MRTO4 MYBL2 HGH1

Gene set: Trib3 C-Myc-Associated Lymphomagenesis Ube3B-Mediated GSE126258 1
Study: GSE126258
